Gene set: PTGR1
Species: Homo sapiens
Database: Harmonizome dataset LINCS L1000 CMAP CRISPR Knockout Consensus Signatures
Description: prostaglandin reductase 1. This gene encodes an enzyme that is involved in the inactivation of the chemotactic factor, leukotriene B4. The encoded protein specifically catalyzes the NADP+ dependent conversion of leukotriene B4 to 12-oxo-leukotriene B4. A pseudogene of this gene is found on chromosome 1. Alternative splicing results in multiple transcript variants. [provided by RefSeq, Mar 2009] (NCBI Entrez Gene Database, 22949)
Link: https://ncbi.nlm.nih.gov/gene/22949
Set type: gene perturbation
Association: gene-gene associations by differential expression of gene A following perturbation of gene B
Measurement: gene expression by L1000 assay

Increased expression (249):
KRT19, DLK1, AMDHD2, PEG3, SERPINF1, GABRP, MDK, MAGEA3, SNHG32, F3, MSMB, NDN, MYBPC1, CYBA, CNPY3, SLC39A4, POLR2D, DCN, PCOLCE2, MLF1, S100B, VCAM1, SRPX, GNAS, NDRG2,
ARID4A, DEPP1, PDGFRL, LUM, GTPBP8, HEY1, TNNT1, ARMCX6, EYA2, FRZB, CXCL12, CPVL, MAL, ANPEP, CDKN2C, SCRG1, FABP7, BBOF1, MUC5AC, APOB, RPS5, PNMA8A, GREB1, CETN2, SERPINA3,
ODC1, GPX1, FKBP1B, SLN, FGG, HAMP, CRIP1, OLFML3, GYG1, CHMP6, ADI1, SERPINB6, PROM1, FGB, ECM2, FST, ASPN, NIBAN1, SIRT5, KRT13, PPP2R3C, ICAM2, PAK1IP1, APOA1, NME4,
IGFBP1, KDELR3, AFP, GAS1, LGALS1, LGALS13, RAMP1, APOA2, C1S, CP, AKR7A2, SELENOW, STEAP1, PRDX4, PRKAR2B, RPA3, TAX1BP3, C3, MAOB, XPNPEP1, AHSG, LYRM4, ZSCAN18, IFT52, RPS4Y1,
NME5, MT1M, A2M, DRC9, ALDH1A2, C1orf54, CREM, IGFBP2, ITGAE, MARCKSL1, TSPYL5, LSM2, CHKB, ADRA2A, CXCL5, PELI2, PCNA, SHLD2, ZNF415, EGFL6, MXRA7, TBCB, CD7, GALNT1, PUF60,
HPGDS, NID2, NDUFB7, XCL1, PHYH, CHCHD7, ITIH2, BET1, PENK, PLBD1, SPARCL1, MAGEA12, TMOD1, PDLIM3, WTAP, SLC25A11, NELFE, PRMT1, SLC35D2, GCAT, METRN, PLEKHB1, CIB1, HLA-DQA1, TUBB2A,
POLR2I, POLE2, RGS10, SLC39A14, GINS1, PDZRN3, ANKRD46, EFHC2, UBL3, LGR5, VTCN1, CCNB1IP1, GSTO1, PLAAT1, PITX1, SYNM, ABAT, CHI3L2, NXT1, FXYD6, COX7A1, MUC16, RANBP1, IGF2BP3, FOXG1,
ARL3, H2AC6, KRT15, CALB2, BIRC5, LGALS3, SFRP1, DET1, ACP3, CIB2, TMEM14B, ADD3, APOC2, DIRAS3, ACTA2, SOX10, PDE8B, LSM6, S100P, H1-2, PTTG1, COL6A2, NCAM1, SLC24A3, SLC2A10,
ACVR2A, NAP1L3, AURKA, TFDP2, HMGB2, CPS1, ARHGAP6, LRRC17, CRY1, DPT, LEPR, TIMM22, TMEM14A, RNF5, FAM162A, POLB, NSL1, AHCY, GPX3, COL3A1, FBLN5, MT3, GPX7, RNF144A, ADCY2,
PLP1, LSM4, GALC, MORC4, AGT, EFEMP1, HAUS4, CST3, SIVA1, VAMP4, MATN3, SNRNP25, RXYLT1, ADA, HMGN4, ARMCX1, POP4, MAGEH1, SFRP4, LGR4, MAN1C1, H2AC25, SNCA, VDAC1

Decreased expression (249):
TLR4, S100A8, S100A9, SCGB2A2, SLC39A8, SCGB1D2, CEACAM6, BASP1, CA2, TPBG, CRYBG1, MAP7, CLEC2B, CA12, MCL1, ALCAM, EGR1, PBX3, KCNN4, SCARB2, ITGA3, MGLL, DEGS1, S100A2, ACSL1,
SIRT3, MNDA, TBX2, ELANE, SLC39A6, SPAG9, DDR2, GBP2, SLC38A1, SIRPA, NR4A2, AUTS2, ITGA6, AREG, RTN4, FBP1, IRS2, MYO1B, PIP, ARNT2, HMGCS2, DNAJA1, ITPR1, MEF2C, NVL,
ADGRF5, MMP7, RASGRP3, HIP1, CCL14, EDNRB, GAB2, LAMP3, EREG, GBP1, DACH1, ADAM10, PDZK1IP1, SFTPC, CTSG, LRP4, KIF14, SEC14L1, TNC, SLC12A2, CSNK1A1, DHCR24, PFKFB3, OGT, ITPRID2,
EXOC5, PPP4R3A, DTX4, TLCD3A, CCP110, OSBPL10, TP63, HSPA1A, TGFA, PLAU, MED13, FOSB, AIM2, FDPS, SLC31A2, ATXN7, KRT17, KPNA4, HMGCS1, DDX21, BAZ2B, STEAP3, CYP27B1, SLC7A11, MCTP1,
KMT2A, CLCA2, DMXL2, C4BPA, CCR7, LYST, KPNB1, DUSP1, ZMYND8, MAP3K5, STX3, DSG1, PAWR, AZU1, ZMYM2, NCF2, ASAP1, S100A7, CD55, FLNA, PPP1R13L, LORICRIN, CANX, CD44, LYPD1,
SLC3A2, SH3BP4, ORC1, AMACR, NEAT1, NELL1, BAZ2A, MACF1, PELI1, TOX3, FRYL, FRY, RAB38, BPTF, NDNF, PNISR, DSC1, FBXO28, SERINC1, SEL1L3, SYT1, SWAP70, IL7R, ANKFY1, CHI3L1,
KRT2, GDE1, CPA3, RNASE3, CDC42EP3, MAN2A1, SCNN1A, PGGHG, BTG3, SLC75A1, TBC1D9B, MYH11, FAF2, EIF4G1, ATP8B1, DST, MMP12, DUSP7, PMAIP1, HIPK3, NDRG1, PIEZO2, TBC1D9, ARAP3, CXADR,
SLC25A46, ZEB2, DSC2, FERMT1, TACSTD2, HSPA5, CRABP2, ALAS1, CAV1, FBXO21, SPRY2, CLC, IGF2R, CFTR, HEATR1, RANBP2, CXCL10, AGRN, HSPA4L, GTF2I, ATP1A1, LRP8, RAB3GAP2, SON, SLC7A5,
ALDH3B2, CNIH4, SFTPD, RAPSN, MET, APOLD1, CASP2, CTSS, GLIPR1, HIPK1, PTPRO, GAL, IGF1R, IVL, ADAM17, EGR3, PLEK, TGFB1, GALNT14, ZNF281, AP3D1, FHOD3, MARCHF6, NFE2L3, FEM1B,
LRPAP1, PIEZO1, UBE3B, PIGG, EGR2, SMC1A, CHIT1, IFNGR2, NFKBIE, RNF111, MTF2, USP25, ALDH7A1, NAV2, MICALL1, UBA6, CCL17, ADCY9, SECISBP2L, CEBPB, RCAN1, CLIC5, ZBTB20, SH2B2
